CPC017 A375 6H-digoxin-10.0
Homo sapiens, Enrichr library LINCS L1000 Chem Pert

Set type: genes differentially expressed after treatment with a drug or compound
Resource: https://clue.io/

Up-regulated or higher (82):
- ABCD3 (ATP binding cassette subfamily D member 3)
- ACSF2 (acyl-CoA synthetase family member 2)
- ADCYAP1 (adenylate cyclase activating polypeptide 1)
- AMDHD2 (amidohydrolase domain containing 2)
- ANGPTL2 (angiopoietin like 2)
- AP2S1 (adaptor related protein complex 2 subunit sigma 1)
- APOO (apolipoprotein O)
- ARHGAP35 (Rho GTPase activating protein 35)
- ARHGEF16 (Rho guanine nucleotide exchange factor 16)
- ARRB2 (arrestin beta 2)
- AURKA (aurora kinase A)
- BAP1 (BRCA1 associated deubiquitinase 1)
- BCLAF1 (BCL2 associated transcription factor 1)
- C11orf71 (chromosome 11 open reading frame 71)
- C5 (complement C5)
- CA14 (carbonic anhydrase 14)
- CA5BP1 (carbonic anhydrase 5B pseudogene 1)
- CACNG5 (calcium voltage-gated channel auxiliary subunit gamma 5)
- CAPN10 (calpain 10)
- CARMIL1 (capping protein regulator and myosin 1 linker 1)
- CASQ1 (calsequestrin 1)
- CCDC59 (coiled-coil domain containing 59)
- CCNC (cyclin C)
- CD44 (CD44 molecule (IN blood group))
- CDK10 (cyclin dependent kinase 10)
- CDK17 (cyclin dependent kinase 17)
- CDKN2A (cyclin dependent kinase inhibitor 2A)
- CHD8 (chromodomain helicase DNA binding protein 8)
- CHML (CHM like Rab escort protein)
- CIB2 (calcium and integrin binding family member 2)
- COL10A1 (collagen type X alpha 1 chain)
- CTSS (cathepsin S)
- CTSZ (cathepsin Z)
- DOK4 (docking protein 4)
- DPYD (dihydropyrimidine dehydrogenase)
- DYNC1LI2 (dynein cytoplasmic 1 light intermediate chain 2)
- ECH1 (enoyl-CoA hydratase 1)
- EPS8 (EGFR pathway substrate 8, signaling adaptor)
- EPS8L1 (EPS8 signaling adaptor L1)
- FAM234B (family with sequence similarity 234 member B)
- FBXW10B (F-box and WD repeat domain containing 10B)
- FZD1 (frizzled class receptor 1)
- GABBR2 (gamma-aminobutyric acid type B receptor subunit 2)
- GABRB3 (gamma-aminobutyric acid type A receptor subunit beta3)
- GPR107 (G protein-coupled receptor 107)
- GTSE1 (G2 and S-phase expressed 1)
- GULP1 (GULP PTB domain containing engulfment adaptor 1)
- HCG4 (HLA complex group 4)
- HEMK1 (HemK methyltransferase 1, mitochondrial release factors N(5)-glutamine)
- HIPK3 (homeodomain interacting protein kinase 3)
- HNF4G (hepatocyte nuclear factor 4 gamma)
- HNRNPA3 (heterogeneous nuclear ribonucleoprotein A3)
- HOXA1 (homeobox A1)
- IL6ST (interleukin 6 cytokine family signal transducer)
- JUN (Jun proto-oncogene, AP-1 transcription factor subunit)
- LAP3 (leucine aminopeptidase 3)
- LDAH (lipid droplet associated hydrolase)
- LMO4 (LIM domain only 4)
- LOC220594
- MYLK (myosin light chain kinase)
- NABP1 (nucleic acid binding protein 1)
- NUSAP1 (nucleolar and spindle associated protein 1)
- OGFRL1 (opioid growth factor receptor like 1)
- OTUB1 (OTU deubiquitinase, ubiquitin aldehyde binding 1)
- PAIP1 (poly(A) binding protein interacting protein 1)
- PGRMC1 (progesterone receptor membrane component 1)
- PPIL2 (peptidylprolyl isomerase like 2)
- PRCP (prolylcarboxypeptidase)
- PRKAG2 (protein kinase AMP-activated non-catalytic subunit gamma 2)
- PSMA2 (proteasome 20S subunit alpha 2)
- PTPN22 (protein tyrosine phosphatase non-receptor type 22)
- REG1CP (regenerating family member 1 gamma, pseudogene)
- RETREG2 (reticulophagy regulator family member 2)
- RPAIN (RPA interacting protein)
- SMYD3 (SET and MYND domain containing 3)
- ST6GAL1 (ST6 beta-galactoside alpha-2,6-sialyltransferase 1)
- SUB1 (SUB1 regulator of transcription)
- TLCD3A (TLC domain containing 3A)
- UBE2C (ubiquitin conjugating enzyme E2 C)
- UTP14A (UTP14A small subunit processome component)
- ZNF83 (zinc finger protein 83)
- ZNF91 (zinc finger protein 91)

Down-regulated or lower (91):
- ABCC8 (ATP binding cassette subfamily C member 8)
- ABHD6 (abhydrolase domain containing 6, acylglycerol lipase)
- ACOT7 (acyl-CoA thioesterase 7)
- ADO (2-aminoethanethiol dioxygenase)
- AFF1 (ALF transcription elongation factor 1)
- AFM (afamin)
- AKAP17A (A-kinase anchoring protein 17A)
- ALDH9A1 (aldehyde dehydrogenase 9 family member A1)
- ALMS1 (ALMS1 centrosome and basal body associated protein)
- AMACR (alpha-methylacyl-CoA racemase)
- AMBN (ameloblastin)
- ANK1 (ankyrin 1)
- AOX1 (aldehyde oxidase 1)
- ARHGAP25 (Rho GTPase activating protein 25)
- ARMCX6 (armadillo repeat containing X-linked 6)
- ASCL1 (achaete-scute family bHLH transcription factor 1)
- ASGR1 (asialoglycoprotein receptor 1)
- ATN1 (atrophin 1)
- ATP2A2 (ATPase sarcoplasmic/endoplasmic reticulum Ca2+ transporting 2)
- BEX4 (brain expressed X-linked 4)
- BHLHE40 (basic helix-loop-helix family member e40)
- BMAL1 (basic helix-loop-helix ARNT like 1)
- CACNB2 (calcium voltage-gated channel auxiliary subunit beta 2)
- CANT1 (calcium activated nucleotidase 1)
- CAPNS1 (calpain small subunit 1)
- CASP3 (caspase 3)
- CASP6 (caspase 6)
- CCDC144A (coiled-coil domain containing 144A)
- CCDC33 (coiled-coil domain containing 33)
- CCR3 (C-C motif chemokine receptor 3)
- CD55 (CD55 molecule (Cromer blood group))
- CENPC (centromere protein C)
- CEP135 (centrosomal protein 135)
- CLU (clusterin)
- CREBZF (CREB/ATF bZIP transcription factor)
- CTSE (cathepsin E)
- DCTN1 (dynactin subunit 1)
- DENND3 (DENN domain containing 3)
- DGAT1 (diacylglycerol O-acyltransferase 1)
- DKK3 (dickkopf Wnt signaling pathway inhibitor 3)
- DMAC2L (distal membrane arm assembly component 2 like)
- DOCK6 (dedicator of cytokinesis 6)
- DPYSL4 (dihydropyrimidinase like 4)
- DTX2 (deltex E3 ubiquitin ligase 2)
- EIF2B3 (eukaryotic translation initiation factor 2B subunit gamma)
- EML3 (EMAP like 3)
- ENSA (endosulfine alpha)
- EPOR (erythropoietin receptor)
- ETF1 (eukaryotic translation termination factor 1)
- FAP (fibroblast activation protein alpha)
- FGFR3 (fibroblast growth factor receptor 3)
- GNAT1 (G protein subunit alpha transducin 1)
- GNL3L (G protein nucleolar 3 like)
- HFE (homeostatic iron regulator)
- HTR3A (5-hydroxytryptamine receptor 3A)
- HUNK (hormonally up-regulated Neu-associated kinase)
- IL6 (interleukin 6)
- IPO7 (importin 7)
- IPO9 (importin 9)
- IPPK (inositol-pentakisphosphate 2-kinase)
- KCNJ13 (potassium inwardly rectifying channel subfamily J member 13)
- LPGAT1 (lysophosphatidylglycerol acyltransferase 1)
- LRRC41 (leucine rich repeat containing 41)
- LYRM1 (LYR motif containing 1)
- MARCKS (myristoylated alanine rich protein kinase C substrate)
- MELK (maternal embryonic leucine zipper kinase)
- MIA2 (MIA SH3 domain ER export factor 2)
- MOG (myelin oligodendrocyte glycoprotein)
- MTCL1 (microtubule crosslinking factor 1)
- NPEPL1 (aminopeptidase like 1)
- NPRL3 (NPR3 like, GATOR1 complex subunit)
- NR4A3 (nuclear receptor subfamily 4 group A member 3)
- NTRK3 (neurotrophic receptor tyrosine kinase 3)
- NUS1P3 (NUS1 pseudogene 3)
- P2RY13 (purinergic receptor P2Y13)
- PCLAF (PCNA clamp associated factor)
- PCM1 (pericentriolar material 1)
- PLA2G2E (phospholipase A2 group IIE)
- PLS1 (plastin 1)
- PTH (parathyroid hormone)
- RECK (reversion inducing cysteine rich protein with kazal motifs)
- RTN3 (reticulon 3)
- RUVBL1 (RuvB like AAA ATPase 1)
- SCP2 (sterol carrier protein 2)
- SOS2 (SOS Ras/Rho guanine nucleotide exchange factor 2)
- STAT5B (signal transducer and activator of transcription 5B)
- TDRD3 (tudor domain containing 3)
- TES (testin LIM domain protein)
- WNT7A (Wnt family member 7A)
- WSB2 (WD repeat and SOCS box containing 2)
- YBX1 (Y-box binding protein 1)
